# Genes Down-Regulated In Striatum Of 4 Week Old R6/1 Vs WT GSE139847

Organism: Homo sapiens
Source: Enrichr library HDSigDB Human 2021
Set type: gene signatures collected for Huntington's disease research
Resource: https://www.hdinhd.org/

Genes (13):
- ADORA2A (adenosine A2a receptor)
- ARPP21 (cAMP regulated phosphoprotein 21)
- COL6A5 (collagen type VI alpha 5 chain)
- EGR3 (early growth response 3)
- H2AC18 (H2A clustered histone 18)
- H2AC19 (H2A clustered histone 19)
- IDE (insulin degrading enzyme)
- KRT9 (keratin 9)
- NNAT (neuronatin)
- PDE1B (phosphodiesterase 1B)
- PENK (proenkephalin)
- PLK5 (polo like kinase 5 (inactive))
- PTPN5 (protein tyrosine phosphatase non-receptor type 5)

Study: GSE139847
